Primidone-750 mg/kg in CMC-Rat-Liver-5d
Rattus norvegicus, Enrichr library DrugMatrix

Set type: genes differentially expressed in rat or human cells and tissues after a compound
Resource: https://ntp.niehs.nih.gov/drugmatrix/

Up-regulated or higher (294):
Psme2, Nherf1, Ei24, Slc25a3, Gstt1, Atp5f1c, Acads, Trappc6a, Mst1, Ccs, Gdf11, Cyb5a, Atp5mc1, Nipsnap1, P4hb, C1qbp, Vdac3, Sdf2l1, Ldhd, Rab5if, Lhpp, Tuba1b, Rpl12, Acaa2, Pon1,
Hhex, Slc39a4, Stbd1, Rdh11, Psma6, Furin, Vkorc1, Prdx2, Myh9, Fasn, Akr7a3, Creg1, Ssr1, Stt3b, Rack1, Hadh, Pigr, Mvk, P2ry2, Acaca, Stap2, Cavin3, Pdk1, Phlda3, Rpl10a,
Atp5po, Slc25a10, Timm13, Enc1, Ephx1, Ncln, Klf9, Irak1, Orm1, Gda, Emc3, Bsg, Perp, Csad, Slc22a18, Cox19, Fkbp11, Cideb, Mrps30, Ndufaf8, Rps10, Fam98a, Ola1, Abcb6, Esd,
Eif3g, Nme1, Nme2, Nme3, Gstm1, Gsta3, Trak1, Gsr, Naxe, Psmc4, Pgrmc1, Ywhah, Ninj1, Mpnd, Epcam, Cyp3a23-3a1, Ndufs7, Cidea, Immt, Pebp1, UGT1A6, Etf1, Man2c1, Chka, Selenbp1, Clu,
Pfkfb1, Ehhadh, Lamp1, Cnp, Tmem97, Nop9, Slc6a1, Sod1, Anapc5, Ugt2b15, Proc, Pgam1, Pbld1, Retsat, Dus1l, Tmem205, Atp5mc2, Cyp2a2, Fdft1, Bkgd, Wdr83os, Pklr, Rnls, Psmd4, Haao,
Ttc1, Mrps16, Apoa1, Fgf2, Ptgr1, Rps19, Atp5pb, RGD1565157, Nr1h4, Psmd9, Psme1, Fmo5, Urah, Rps15, Sc5d, Ubl3, Wbp2, Acss2, Cyp3a18, Akr1a1, Bpnt1, Tcp1, Sigmar1, Ephx2, Eci3,
Khk, Diaph1, Me1, Rpsa, Psma1, Cyp51, Pfdn1, Sgta, Snw1, Prdx1, Pcca, Ndufa5, Psmg1, Cyp2c6, Plin3, Pgk1, Tst, Lman1, Mvd, Uqcrc2, Tmem254, Tpsb2, Ndufa3, Cuta, Taldo1,
Ugdh, Gabarap, Cox18, Ttn, Cebpa, Tmed10, Gcgr, Manf, Ndufb8, Ahcy, G6pd, Bckdhb, Mif, Nit1, Sccpdh, Hmgn1, Samm50, Fbxw5, Trappc1, Tubb4b, Ldha, Nsdhl, Mpst, Pdlim1, Atp9b,
Tmed9, Copb2, Mtarc1, Msmo1, Ak3, Comt, Alas1, Itpa, Rpl10, Acp2, Fads1, Ssr2, Hrg, Abcb11, Gstt3, Psmd3, Acsl3, Usp5, Adh1c, Calm2, Ivd, RGD1564906, Ddc, Ebpl, Rps11,
Copz1, Ugp2, Glyatl2, Ftcd, Ethe1, Ufsp2, Mrpl14, Cops9, Rex1bd, Secisbp2l, Acaa1b, Akr1d1, RGD1561181, Dusp3, Col4a1, Gamt, Osbpl9, Mrps35, Tmem53, Grpel1, Mlycd, Cpped1, Bri3, Isyna1, Rexo2,
Acly, Sec11a, Eif4e2, Nqo1, Napa, Slc22a1, Mrpl17, Aifm1, Pxmp4, Reep6, Gsta2, Gbe1, Nr1h3, Aox1, Pabir1, Dynll2, Kgd4, Mrps24, Ppa1, Rnf128, Enpp3, Hprt1, Dhrs3, Cxcl9, Rad23b,
Sptbn1, Tcea3, Tmem14c, Smpd1, Lyplal1, Gc, Decr1, Mtch2, Tln1, Cd14, Atp5f1d, Psmc1, Hacl1, Epb41l5, Cope, Dhrs1, Eif2s1, Mrps18b

Down-regulated or lower (306):
Serpina11, Amacr, Abcc6, Baat, Msrb1, Sdhb, Dhtkd1, Mfsd2a, RT1-Da, Mrps5, Rpl23, G0s2, Jchain, Rida, Prkd3, Fos, Fbp1, Clk4, Lipc, Gk, Sds, Cp, Babam2, Fmo1, RGD1565889,
Dmgdh, Jun, Prelid1, Ndufb7, Ppp1r3c, Apcs, SULT1C1, Sdcbp, Pkdcc, Zfp36, Echdc2, Serpini2, Etfb, Fetub, Snrnp25, C2, Dusp2, Selenop, Sult2a1, Slco2b1, Hsd17b10, Depp1, Timm8a1, Son, C13h1orf115,
Egfr, Abhd8, Rps3a, Sert1, Sar1b, Pgap6, Ankrd13c, Cyp2e1, Dexi, Ltap1, Serpind1, Acadm, Alb, Uba2, Cmbl, Btg2, Sephs2, Stk10, Wbp1l, Prdx4, Scp2, Atf3, Tagln2, Id2, Wfdc2,
Rpl39, Pc, Acsl1, Aldh3a2, Cd302, Lcat, Thada, Ibsp, Oas1k, CES5, Fcna, Serp1, Ctsc, Grhpr, Slc34a2, Hp, Sult1e1, Cyp1a2, Itih4, Tmbim6, Havcr1, Cth, C1qa, Ndfip1, Dpyd,
Prodh1, Asb8, HSD3B, Azgp1, Nrep, Pdia5, Pmpca, Rbis, Atp1b1, Upb1, Enpep, Aadat, Sdc2, Dusp11, Pck1, Fabp1, Srrm2, Anp32e, Sparc, Selenow, Rbp1, Cd74, Rps6, Serpina3m, Tyrobp,
Cfi, Inpp5d, Rpl32, Vtn, Timm10, Rps20, Plcg1, Ces1c, Lamp2, Clcc1, Park7, Slc22a7, Prodh2, Tbca, Nlgn2, Ang, G6pc1, Sult1a1, Rpl35a, Dpys, Cox7b, Slc27a2, Phb2, C5h1orf210, Prph,
Adtrp, Tpt1, Abi1, Itih3, Ctsf, Cycs, Tarbp2, Hmga2, Apoa5, Tram1, Eef1b2, Cd63, Nfe2l2, Cdc42, Hspa5, Septin9, Glul, Os9, Polg2, Psmb4, Pemt, Pttg1ip, Mbl1, LOC685548, Cyp7a1,
Ube2b, Cyp2c22, Tat, Smagp, Osgin1, Akr1c14, Herpud1, Smad5, Akap4, Slpi, Gnpnat1, F10, Dgat2, Dars1, Cxxc5, Tpp1, Popdc2, Serping1, Ldhal1, Oaf, Hal, Txnip, Erlin1, Alas2, Pts,
C9, Mtarc2, Dnase1l3, Cyp4f6, Rps17, Tln2, Tmed7, Mat1a, Cdo1, Serpina3c, Fcgrt, Fgb, Spp2, H1f0, Slc25a25, Isca2, Rpl6, Nptxr, Hspa8, Clp1, Tsc22d1, Zfand6, Fabp7, Cyp2c11, Cpb2,
C3, Asgr1, Stat2, Mgst1, Tmem150a, Ca3, Plg, Atp5f1a, Fth1, Slc10a1, Pdia4, Gnmt, Glod5, Ccl6, C4bpa, Mrpl28, Arl6ip5, Stac3, LOC120101643, Coq10a, Tacr1, Cisd3, Hsd17b6, Sf3b3, Rarres2,
Icam1, Nit2, Lamtor1, Pecr, Tmem256, Npm1, Rab29, C1qc, Apoe, Yipf1, Ier2, Asgr2, Ece1, Kank1, Kctd6, Serpina3n, Papss2, Dcxr, Slc19a2, Lypla2, Hspe1, Hao2, Zfp36l1, Sub1, Otc,
Abhd2, Insig2, Map2k5, Adora3, Hsd17b2, Pnrc1, Smim14, Atp6v0b, Srd5a1, Parp16, Pfdn5, Swi5, Aldh6a1, Mpc1, Kynu, C4bpb, Clec4f, Dstn, Uqcrh, Acox1, Mgmt, Psmd2, Skap2, Ndufb5, Rab17,
Dab2ip, Banf1, Pah, Apoc1, Rnase4, Rcl1
